Up-regulated Genes In The Heart Of Dox Treated FRDAkd Vs WT Mice At 3 Wk GSE98790
Mus musculus, Enrichr library HDSigDB Mouse 2021

Study: GSE98790
Set type: gene signatures collected for Huntington's disease research
Resource: https://www.hdinhd.org/

Genes (24):
- Tyrobp (TYRO protein tyrosine kinase binding protein)
- B9d1 (B9 protein domain 1)
- Lgals3bp (lectin, galactoside-binding, soluble, 3 binding protein)
- Icam1 (intercellular adhesion molecule 1)
- Usp18 (ubiquitin specific peptidase 18)
- Lgals3 (lectin, galactose binding, soluble 3)
- Clec4d (C-type lectin domain family 4, member d)
- Ms4a7 (membrane-spanning 4-domains, subfamily A, member 7)
- Arrdc4 (arrestin domain containing 4)
- Slc11a1 (solute carrier family 11 (proton-coupled divalent metal ion transporters), member 1)
- Hmox1 (heme oxygenase 1)
- Timmdc1 (translocase of inner mitochondrial membrane domain containing 1)
- Nme5 (NME/NM23 family member 5)
- Irf9 (interferon regulatory factor 9)
- C1qc (complement component 1, q subcomponent, C chain)
- Mrps27 (mitochondrial ribosomal protein S27)
- Casp1 (caspase 1)
- Aif1 (allograft inflammatory factor 1)
- Grn (granulin)
- C1qb (complement component 1, q subcomponent, beta polypeptide)
- B2m (beta-2 microglobulin)
- Cd68 (CD68 antigen)
- Slc40a1 (solute carrier family 40 (iron-regulated transporter), member 1)
- Ifit3 (interferon-induced protein with tetratricopeptide repeats 3)
